# ETC-206_Panc 03.27

Organism: Homo sapiens
Source: Harmonizome dataset Tahoe Therapeutics Tahoe 100M Perturbation Atlas
Set type: drug perturbation
Association: gene-drug perturbation associations by differential expression of gene following drug perturbation
Measurement: gene expression by RNA-seq

ETC-206 perturbation in Panc 03.27 cell line (Tahoe Therapeutics)

Increased expression (100):
AHNAK, PARP14, LAMC2, MACF1, EZR, HIVEP2, LAMA4, KRT18, ENO1, EIF4G2, DCBLD2, MYH9, KRT8, RASAL2, SPTBN1, LPP, ARHGAP26, NR3C1, LDHA, IL1RAP, ITGA2, MYO5B, DIAPH1, DYNC1H1, LAMB3,
PHLDB2, HSPA8, DDX5, ITGA3, ERRFI1, ETS1, CTNNA1, PCBP2, CTNNB1, SMAD3, ARRDC3, EEF1A1, USP9X, THBS1, MCL1, APP, POTEF, FOS, LOC102724023, NAV2, RNF213, DSCAM, CD59, ITPR3, RPL4,
JUN, EIF4H, GSK3B, MYO1E, EFNA5, TBC1D5, PLOD2, FRMD5, TJP1, SPTAN1, IQGAP1, RIGI, MUC16, UBR4, TGM2, PTPRE, ANO6, STK24, MUC4, PLSCR1, BZW1, MYOF, SIK3, PPP6R3, TRIP12,
HSP90AB1, STAT1, PLAT, AFDN, MYO1D, AHNAK2, ASAP1, SIPA1L1, PPFIBP1, SOX9, IMMP2L, SVIL, TIPARP, EIF4B, SMURF2, WWC1, MX1, NFKB1, DSG2, CLMN, EHBP1L1, EIF4A1, PCLO, CARMIL1, MAP4K4

Decreased expression (100):
PTMA, RPS6, RPS8, RPL35A, TPT1, RPS3, GAPDH, TMSB10, RPL37A, IGFBP3, HMGA1, RPS13, RPS29, GPRC5A, HSP90B1, FUT8, RPS27A, RPLP1, RPL31, FTL, HLA-A, RPL12, TPM4, PABPC1, RPL19,
RPS19, RPL23, RPS24, RPS12, RPL37, RPS17, RACK1, HSPA5, RPS25, RPS14, RPL34, B2M, MAP3K13, NDRG1, RPL5, RAB11FIP1, RPL28, RPS23, RPL9, HERC4, RPL30, RPL10A, HLA-B, RPL36, RPL11,
WFDC2, MEF2A, RPS15, RPS27, N4BP2L2, EGR1, DLG1, WSB1, INTS6, IFITM3, RPL38, IFI27, UGCG, ARID4B, LMO7, EIF1, RPLP2, F3, HLA-E, FTH1, GOLGA4, RPS10, ARHGEF3, EMP1, GNAS,
VIM, GGNBP2, RPL18, EEF1G, PTP4A2, SYT14, PKM, RPL7A, PLAU, DAPK1, RPL36A, RPS21, SAMD4A, UQCRB, ATP1B1, BBX, RIOK3, VCL, OSBPL3, SORBS2, TTC3, RPS5, RPL26, GCC2, RPL27
